Metformin
Homo sapiens, Enrichr library LINCS L1000 Chem Pert Consensus Sigs

Set type: genes differentially expressed after treatment with a drug or compound
Resource: https://maayanlab.cloud/sigcom-lincs/#/Download

Up-regulated or higher (249):
ABCC5, ACTG2, ADCY9, ADGRL2, ADGRL3, AGO3, AKAP12, AKAP9, ALDH1A3, AMD1, ANGPT2, ARPP19, ASCL1, ATP1A2, BCOR, BTBD3, CA12, CADM1, CALCA, CAND2, CANT1, CASP3, CCDC86, CCNE1, CCP110,
CCZ1B, CD320, CD38, CD8A, CD96, CDC20, CDC45, CDC50A, CDCA3, CEBPZ, CENPF, CGA, CHAD, CHD7, CHORDC1, CHST2, CNDP2, CNOT4, COL4A6, COL9A2, CPSF1, CRYAB, CSRP2, CTSC, CTTN,
CUX1, CX3CR1, DDX3X, DES, DHRS2, DLD, DMXL2, DNAJA3, DNAJC2, DZIP1, EHD3, EIF5B, ELANE, EPB41L3, ESPL1, EXOC7, EXOSC4, EYA1, FAM13B, FBN2, FBXL12, FBXW12, FLNC, FNDC3B, FZD2,
GAREM1, GBP1, GLS, GNAL, GOLGA4, GOLGA8A, GOLM1, GPM6B, GRIA2, GSPT1, GTF3C1, GTPBP8, GTSE1, GYS1, GZMH, HELLS, HEY1, HMG20B, HMGN3, HSPA1A, ICMT, ID2, ID4, IGF1R, IGFBP2,
INAVA, INTS13, JAM3, JMJD6, KANK1, KCNJ15, KIF18B, KIF20A, KIF23, KLHL21, KLK11, KLK2, KLRF1, KRT14, LAMA4, LAMB1, LGALS1, LMNB2, LPCAT1, LRP4, MACF1, MAGEA12, MAGEA3, MAGEA4, MAGEA6,
MBD2, MCL1, MCM10, MCM7, MEIS2, MEOX2, MIA, MID1, MPDZ, MPPED2, MSANTD2, MSMB, MYBL1, MYH10, MYOC, NAA15, NACC2, NCALD, NCAPD3, NDUFA5, NES, NFASC, NID1, NKG7, NKTR,
NME4, NOP16, NOTCH2NLA, NOX4, NPIPB3, NR2F2, NXN, PAQR4, PBK, PCP4, PDGFD, PDLIM5, PDXDC1, PEG10, PFKFB3, PFN2, PGF, PHIP, PHLPP1, PKD2, PLCE1, PLK1, PLXNA2, PNMA8A, PNN,
POLA2, POLG2, POLR3E, PPFIA1, PPP2R5E, PRDX2, PRP4K, PRR11, PRUNE2, PSCA, PTCH1, PTGER2, PTGER4, PTP4A3, PTPRD, PUF60, PYCARD, RANBP2, RBM28, RET, REV3L, RPL10, RRS1, RUNX3, SACS,
SAP30, SASH1, SCAF4, SCRIB, SFRP1, SGCB, SIX1, SIX2, SLC12A2, SLC26A2, SLC39A6, SLC4A4, SLTM, SMAD7, SMTN, SNAP25, SNCA, SOBP, SORBS3, SOX10, SPON1, SRRT, SYNCRIP, SYNM, TARP,
TCF7L1, TFF1, TFF3, TGFBR3, THBS1, TK1, TLE4, TLR4, TM9SF3, TMEM255A, TOP2A, TSLIG3A, TXNDC9, UBAP2L, UPK1B, UTP3, VDAC3, VPS13A, WWTR1, ZBTB1, ZNF160, ZNF551, ZNF586, ZNF587

Down-regulated or lower (243):
ITGB1BP1, NNMT, CD52, ESD, SUMO3, HSD11B1, CCL20, CRABP2, SPINT2, PTX3, FLOT1, TRIB2, PSEN1, GSTO1, SELENOP, PDP1, COL6A2, TIMM17B, MYO1B, CDCP1, CLIC1, PEX11A, THY1, GADD45A, PSAT1,
RNASE6, IFITM2, SLC39A14, SPP1, CFB, SERPINA1, DKK1, CDKN1A, GOT1, BAMBI, ALDH5A1, CPA3, ANXA4, MORC4, GPRC5A, AKR1C2, ADH1B, TBC1D15, CD69, RRAS, SERINC5, CXCL3, TSC22D1, SELL, TOR4A,
SLC35G2, DPH5, TSPAN5, CXCL2, PLK2, CHAC1, CAMK2N1, PCK2, LAMP3, APOA2, TGIF1, AP3S1, PRSS3, HOPX, TIMP3, S100A10, HP, EPHX1, C4BPB, AREG, BLNK, CCNB1IP1, COL6A3, AQP9, DACH1,
SERPINA3, ENPP1, CD9, RUBCNL, LGALS4, AGL, LSM2, EREG, DDIT3, CD99, RARRES1, MYB, STX7, TCL1A, HPCAL1, SHMT2, HMGA1, DPYSL2, RND3, GDF15, RASA1, SQOR, CARMIL1, STEAP1, IGFBP6,
CSNK2B, ADD3, TUBB2A, PTTG1IP, MLF1, CDC42SE1, HPR, LY96, SORD, GEM, TIAM1, CEMIP, FGB, AGT, DUSP1, FUCA1, AKR1A1, RAI14, PECR, TCTN2, RIDA, ATF3, TLK1, EIF2S2, IFI30,
DEPP1, MAP2K5, TNFRSF11B, SCD, SERPINF1, NPC2, KRT19, IGFBP1, SLC2A3, RND1, SLC3A2, PLS3, S100P, FXYD5, S100A8, CLCN3, CPB1, CDH1, CEACAM6, OAS1, SLC5A6, ANG, SNX10, MS4A4A, HPX,
SQSTM1, LEF1, SRD5A1, CYP4B1, SHTN1, ADK, COQ8A, PRDX6, EVI2A, VTN, GSTZ1, AFP, ZNF165, CAPG, GPX2, IL1RN, CPB2, ADGRG6, IGF2BP3, ASS1, CTSZ, MREG, AHSG, AMBP, TMEM176A,
TSPAN7, SDS, HMOX1, ITFG1, CST1, ITIH2, HAL, F5, GULP1, DDAH2, NUPR1, SH3BGRL3, LBH, TM4SF1, SLC38A2, RGS10, CTH, PERP, MMP7, EPB41L4B, ALCAM, BAD, G0S2, CHI3L1, MMP12,
F12, C6, GCHFR, SLC7A11, PIPOX, CDC42, SFTPD, MS4A1, ALB, MRPS18B, HMGCL, EZR, SMAGP, TFPI, CTSH, F2RL1, GLUL, RNASE1, ARID5B, RHOC, APOA1, SURF1, SLC1A1, ERGIC3, GPR37,
RNF5, GM2A, DDIT4, CTSB, RGCC, MICAL2, TSC22D3, ASNS, SERPIND1, SLC75A1, FGG, GATA6, TNFAIP8, SDC4, IPO13, SLC6A1, SPATS2L, F8
